Organism: Homo sapiens
Source: Enrichr library RummaGEO DrugPerturbations 2025
Set type: genes differentially expressed after treatment with a drug or compound
Resource: https://rummageo.com/

Up-regulated or higher (615):
CLSTN3, NHSL3, NCOA7, RAB15, TEP1, CLMB, EPB41L1, FGD3, IFTAP, NUPR1, SP6, KRT19, SOWAHB, HAX1, GSE1, GNG7, MARK4, WDR59, PCDHB16, ZIC5, DNMT1, IFT27, ZNG1C, HOXA2, ADRA2B,
GMPS, RHBDL2, USP25, PSPH, PCDH1, PTH2R, ATG5, USF2, ZBED5, DEPDC7, GPR27, FOCAD, PRPF38A, SLC1A3, RGL3, MYO5B, EVA1B, ZNF285, MRPS17, ZNF713, CXXC5, POU4F1, SDF4, PCED1B, SLC2A11,
BAMBI, CC2D1A, RAB25, PUSL1, VAV1, GJA5, RRAGC, SPINT1, BSPRY, GGA1, FOXI3, NAPG, ST6GALNAC5, RASEF, TNNI2, PHF21A, KPNA1, LAD1, SANBR, NAXD, TMEM45A, TFG, AIRIM, UBL5, CNKSR1,
DCBLD1, SUSD2, YBX1, MAGEA3, ZNF875, ZSCAN18, HEBP2, MEGF6, VAX2, HOXA3, ZNF638, TCHH, FGD4, CRYBA2, PRKCH, IMPA2, GCDH, KLHL9, ENAH, VOPP1, FBXL12, GM2A, NUDT16, NTPCR, DNMT3A,
BARX2, PPIE, AGL, CLDN23, RIPK4, FNBP1L, RBPMS, YIF1A, HUNK, STOX2, SYNCRIP, RNF130, FAM184A, RARS2, ZNF793, CCT6A, AKTIP, PHGDH, DMPK, YY1AP1, FAM117A, CCDC40, LHX2, TRAF4, DCDC2,
F11R, SPIRE2, BRD1, SH3PXD2B, CDKN2A, TRIM11, MYL12A, ERICH5, KEAP1, MGAT4B, PCDHGC3, PITX1, SLC35F6, GRID2IP, TP73, ISL2, ATF4, CHMP1A, USP18, ZIC1, ERBB3, GFOD1, ST13, ENG, KIAA1549L,
DNAJC6, FUT9, CYP2J2, KLHL35, IMMP1L, AK5, KCTD15, HIPK3, CCNB1IP1, FAM221A, TM9SF2, HMCES, ARVCF, ANO9, GASK1A, MMACHC, PLEKHA6, MSI2, LANCL2, PFKFB2, TFAP2A, POLR3C, SLC16A2, DSPP, KCNC4,
MACC1, PREPL, TBC1D30, HOXA4, PUS10, CORO1A, BCL11B, AP1M2, LMTK3, TJP3, PIK3R3, GRTP1, RCAN3, HACD2, F8A3, FAM50A, FAM110C, FHIP1A, ALDH1L2, WNT6, UNC5A, FUT3, MYO1D, SACK1F, CLDN8,
TMEM38A, OXCT1, TESK1, SNX14, RAB12, RNASEL, LLGL2, MTAP, SEPTIN6, DTD1, MKRN1, SLC44A3, PACSIN1, ITGB8, SP8, SDR42E1, CSAG1, CRACDL, ATMIN, ABHD8, DIRAS1, UBA2, TMPRSS13, MCC, SH3BGRL2,
HOOK1, H2BC9, HRK, SEMA3F, PPP2R5A, TXNDC11, GREP1, DOK4, RHBDD3, DEF8, AHCYL1, ZNF677, VPS26C, TIPRL, KLF8, JDP2, TIAM1, FSAF1, MTHFD2, MRPL18, CADM4, EXPH5, TRAPPC2L, FOXI1, MDFI,
GOPC, LMX1B, DCAF10, ADGRL1, RPL9, HLCS, USP33, SPATA2L, KMT5B, DHTKD1, ZDHHC23, MRAS, TMC5, F8A2, POLR2J3, MTM1, SEC61G, PPAN-P2RY11, LYPD6B, SHFL, LRP3, UBE2J1, CELSR1, PPP4R1, ZNF382,
ZNF729, CARD14, CXCL16, CHD1L, ARHGAP8, DENND1B, YES1, KLHDC7B, RABGGTA, TYK2, SPTBN2, PDXK, B3GNT3, OSR2, PGAP2, EMD, FAXC, WNT7B, NDUFS6, MACROH2A2, PEX16, RGPD1, BATF, CGN, BOLA2-SMG1P6,
TFAP2C, SPOCK2, PAIP2B, PSMD7, MRI1, HOXB13, ZNF766, TMLHE, MYL12B, TP53I11, ST14, CDH15, ZNF529, SYT17, COL26A1, ELAVL2, DBNDD1, KARS1, ZFP42, TRPV6, GPC2, PARP2, ZBTB5, MPPE1, CCDC33,
KDF1, YDJC, DDC, SEPTIN3, TRIB3, MPP7, ZNF471, HOMER2, RAB6B, NTN1, CELSR2, CCDC6, H3C7, RYK, C1QL2, CX3CR1, COX4I1, ESRP1, HBS1L, C1orf116, MAP7, PABPC4, PSME3IP1, RASGEF1B, TMEM40,
LAMA4, LDLR, TLE4, ZNF551, TTC9, RMND5B, SLC12A2, RPP21, FZR1, RNASEH1, H2AC25, PIGO, SRD5A1, TANGO2, TRPM2, UPF3B, SMAP2, ID2, IDH3B, LAMP1, MAP3K7, SDCBP2, ADIPOR1, HOOK2, PRSS16,
FMR1, CCNC, KIF16B, STK11IP, E2F2, HOXC10, TRPM4, MID2, ANK3, GRK3, PDZD2, ALPK3, IGSF3, BRAT1, OVOL1, DTX4, PITHD1, SLC6A17, RARG, UNC5B, IRX2, NAA10, ADGRG1, PGBD5, CAMK2G,
UFC1, SIM1, RBAK-RBAKDN, ADORA1, SMAD1, DMD, FOXRED2, GMIP, GK5, C22orf23, PDZD4, LRRC8B, SMPDL3B, SLC6A9, ASCC3, PKP3, CNTLN, INAVA, SLC37A1, NLRP2, TPBG, SERPINB3, CENPA, ASRGL1, MYPN,
QRSL1, BZW2, KRT15, ZNF704, CDC50B, IVL, PLXNB1, LRRC4, RTKN, MCM9, EWSR1, CERS1, TWIST2, EOLA1, TMPRSS2, TMEM198, N4BP3, POLR1D, DNASE2, NRIP1, SEZ6L2, MTUS1, SEL1L3, FRK, STK26,
ACCS, KRT9, RPN1, LPAR2, ZMYM4, FBXO7, IGSF9, AARD, GAN, PTPN18, MRPS21, HNRNPUL2, DDR1, TMEM184A, STAC3, HOXC12, SYDE2, GALNS, SGSM1, PTGFRN, GRHL1, MPZL3, MGAT4A, DDX17, ARGLU1,
CNNM4, ULK3, CDK19, FHL2, LSR, ADM2, ZNF12, PLXDC2, MEMO1, DMRTA1, EIF3G, DENND1C, EVPL, RBBP8NL, CIAPIN1, ATP2C2, CPSF3, FA2H, EVPLL, TRMT61B, EPCAM, HMMR, VPS16, CYP4F11, ACKR2,
HOXC11, CRHR1, RNF38, CDC42BPG, SLC19A1, DMKN, PAQR6, HOMEZ, PMS2, PTK7, PTPN3, SAP30L, IVNS1ABP, ANPEP, LRATD2, RNF217, RAB11FIP4, EYA2, RTKN2, TBATA, ZIC4, PLSCR1, CLN3, SYK, TPGS1,
CAMSAP3, SACK1H, NDUFB9, KRT4, ATAD3C, CHEK2, RHPN2, AUNIP, SNAP29, SNX18, PABPC1, DPP4, CYP27C1, ZFP57, NFIB, PICK1, PRRG4, GARIN5A, PDGFB, CDT1, CREBZF, ATP6V1C2, BACE2, HERPUD1, MARVELD3,
HOXC13, ZDHHC21, TXNRD2, MAT1A, LMO1, BRD7, MON1B, EPHA10, LOC100288966, KCTD1, TRIM38, HOXA1, IGFL1, LARGE2, ARHGEF16, PAX7, HOXC9, RBM42, DSC3, KLF5, AIFM1, AMFR, CRYBG1, ASS1, JPH2,
ZNF229, GRIK5, TCF7L1, SBK1, ESRP2, MRPL4, NEFH, SH3BP1, SH3YL1, NFYB, CYB5R2, MARCKS, PHYKPL, TDRD5, TMEM125, NTN4, EIF4E3, SLC6A2, ATP9A, DAPK1, PDSS2, PRCC, GPC4, ZNF667, CD101,
MAGEA6, DDX59, EPS8L1, FXYD6-FXYD2, CCNQ, GATA5, PCDHA3, HOXA11, PWWP2B, UPF3A, MYBL2, FOXD1, IQCE, CCDC120, ACOT11

Down-regulated or lower (764):
AASS, ABCD4, ABHD14A, ABHD6, ABLIM3, ABR, ACD, ACKR3, ACSL5, ACTL6A, ACTR1A, ADAM8, ADAMTS12, ADD1, ADGRD1, ADGRE5, AGPAT1, AGPAT4, AHCY, AIFM2, ALDH18A1, ALG9, ALKBH5, ANAPC5, ANAPC7,
ANK2, ANKRD1, ANKRD40, ANKRD65, ANTXR2, ANXA6, AP1M1, AP1S2, AP2B1, AP3M2, APAF1, APBA2, APLN, APMAP, APPBP2, ARHGAP12, ARHGAP17, ARL4C, ARMCX1, ARMCX2, ARMCX3, ARMCX4, ARMCX6, ARSJ, ATM,
ATP10A, ATP5F1E, ATP8B2, ATP9B, ATXN7L3B, AURKB, AVPI1, AZIN2, B3GALNT1, B3GNT5, B4GALNT1, BAHCC1, BBS10, BCAT1, BCL2L1, BDNF, BEND7, BEX3, BIN1, BLID, BRD3OS, BRIP1, BSG, C14orf119, C19orf33,
C3orf18, C3orf70, C4orf46, CACNA2D1, CACNG7, CALM3, CALU, CAMK1, CAPRIN2, CARD11, CAVIN3, CC2D2A, CCBE1, CCDC15, CCDC190, CCDC66, CCDC68, CCDC85B, CCDC9B, CCN3, CCNA1, CCNA2, CCND2, CCND3, CD40,
CD55, CD63, CD68, CD81, CD99, CDA, CDC27, CDC42EP3, CDC42EP5, CDCA3, CDCA7L, CDH2, CDIP1, CDYL2, CELF2, CEMIP, CEP126, CFAP46, CFH, CFL2, CGGBP1, CH25H, CHMP5, CHN1, CHPF2,
CHRFAM7A, CHST10, CHST11, CHST2, CHSY3, CIBAR1, CISD3, CKAP2L, CLCN4, CLDND1, CLEC1B, CLMP, CLSTN1, CMBL, CMKLR2, CNTRL, COL17A1, COL4A2, COL6A1, COL7A1, COPB1, COPS6, CORO1C, CPOX, CPPED1,
CREB3L1, CREBL2, CRISPLD1, CRMP1, CRTAP, CSF1, CSF2RA, CSRP2, CTAGE1, CTDNEP1, CTNNA1, CTNNAL1, CTSL, CUEDC1, CXCR4, CYBRD1, CYP2R1, CYP2U1, DAB2, DBH, DBNDD2, DCAF16, DCBLD2, DCP1B, DCTD,
DCUN1D3, DDAH1, DDOST, DDX24, DEAF1, DEF6, DEGS1, DHRS7B, DHX30, DHX34, DHX35, DLC1, DLK2, DLST, DNAJC7, DNER, DNMBP, DPM2, DPP7, DPY19L4, DTNA, DUSP6, DVL2, DYNC2H1, E2F7,
ECHDC3, ECI2, ECM1, EDEM1, EDIL3, EEF1B2, EFHD2, EGFL7, EHBP1, EHD2, EHD4, EIF4G3, ELAPOR2, ELOVL6, ELP5, EMB, EML1, EMP3, ENPP1, ENY2, EPDR1, EPM2AIP1, ERBIN, ERCC2, ERFE,
ERICH2, ERLIN1, ERO1A, ESAM, ESYT1, ETNK2, ETV1, ETV4, EVI5L, EXOSC9, F2R, F2RL1, FADS2, FAM107B, FAM171A1, FAM216A, FBXL5, FBXO17, FBXO33, FGFR1, FGFRL1, FICD, FLRT2, FMNL1, FOSL2,
FOXA2, FOXN3, FOXP1, FSTL1, FUT8, FUZ, FXR1, FYN, FZD1, FZD7, GAD1, GALC, GALNT15, GAS6, GATA6, GBE1, GBP4, GDF5, GJA1, GJB2, GLE1, GMNN, GMPR, GNAI2, GNS,
GOLGA8G, GOLM1, GPC6, GPR68, GPRASP2, GPX1, GPX8, GSDME, GSPT2, GSTM1, GSTP1, GTF2H3, GULP1, H2BW2, HACD1, HACD3, HAPLN3, HECW1, HLA-A, HM13, HMGA2, HMOX2, HOXD3, HOXD4, HP1BP3,
HPCAL1, HS3ST3A1, HS3ST3B1, HSD17B11, HSD3B7, HSP90B1, HSPA12A, HSPA4L, HSPA5, HTRA1, HYI, IFI16, IFIT3, IFIT5, IKBIP, IL7, ILK, IMPDH2, INPP1, INSC, INSYN2B, INTS6L, IP6K1, IRAK2, ISCU,
ITGA3, ITGA5, ITGA6, ITGB1, ITM2C, JADE1, JHY, JPH1, JPT1, KAT2B, KCNH8, KCNJ8, KCNS3, KCTD12, KCTD5, KIAA1143, KIF20B, KLC1, KLRC3, KLRC4-KLRK1, KNTC1, LAPTM5, LARP6, LASP1, LAYN,
LCN10, LDHB, LFNG, LGALS1, LIFR, LIMK1, LIX1L, LLGL1, LNPK, LONRF2, LOX, LPCAT4, LPIN2, LPL, LRRC34, LTBP4, LTBR, LYRM1, LYZ, MAD2L1, MAGEC1, MAGEC2, MAGED4, MAGI1, MAMLD1,
MANF, MAOA, MAP4K5, MAPK12, MAPK14, MARCHF3, MARK3, MAST4, MASTL, MBOAT7, MCCC1, MCM3, MCM7, MCTP1, MCUB, MECOM, MED17, MED20, MED27, MELTF, MICU3, MIS18BP1, MKS1, MKX, MLLT3,
MMP1, MMP14, MMP16, MMS19, MND1, MOAP1, MOB3A, MPHOSPH9, MRC2, MRGBP, MRPL17, MRPS10, MRPS27, MSANTD4, MSX2, MT1A, MT1M, MTBP, MTCH1, MTPAP, MUL1, MUSK, MXRA7, MXRA8, MYDGF,
MYEF2, MYEOV, MYL9, MYO19, NAAA, NADK, NAGS, NAMPT, NAP1L1, NCAPG, NCAPG2, NDP, NEDD1, NEK6, NELFB, NELFCD, NES, NFYA, NIBAN2, NIPAL1, NME2, NME7, NPC1, NR2F2, NR3C1,
NR3C2, NRDE2, NRGN, NRP1, NRROS, NTSR1, NUDT16L1, NUP88, NXF3, NXPE3, OPTN, OSBPL10, OTULINL, OXSR1, P3H1, P4HB, PAG1, PAGE5, PAICS, PAQR5, PARL, PBDC1, PCDHGA5, PCDHGB2, PCNX4,
PDCD6IP, PDE12, PDK2, PELO, PEX6, PFDN1, PFKM, PGBD1, PHF19, PHF20, PHLDA1, PHTF2, PHYHD1, PIN4, PKIA, PKIG, PKM, PKN1, PLAT, PLAU, PLCD3, PLCL2, PLEKHA5, PLIN2, PLK4,
PLOD2, PLP2, PLPP6, PNMA1, PNMA8A, POC1A, POLG2, POLR2B, POLR2E, POMT1, PPM1A, PPP2R3C, PPP3CB, PPT2, PRCP, PRDM11, PRDM8, PRICKLE2, PRKAG2, PRKCA, PRNP, PROCR, PRR16, PRSS23, PRUNE2,
PSD3, PSMA1, PSMA6, PSMD5, PTCD3, PTH1R, PTK2, PTN, PTPN1, PTPRE, PTPRM, PTTG1IP, PXDN, PXK, PXMP2, PYGL, QTGAL, RAB22A, RAB32, RAB33B, RAB34, RAB36, RAB42, RAB5A, RAB9B,
RAC2, RAD21, RANBP3, RASA3, RASSF3, RB1, RBL1, RBMS2, RBMS3, RBPJ, RCN3, RFC2, RHOA, RHOBTB3, RIN1, RNF180, RNF34, ROGDI, RORB, RPL30, RPL34, RPL35, RPL36, RRAS, RRM1,
RTL3, RTL5, RTN1, RTRAF, SAMD9, SAMHD1, SAR1A, SARDH, SATB2, SCAMP4, SCARB1, SDC3, SDK1, SDR16C5, SEC22C, SEC23A, SEC24D, SEL1L, SERINC3, SERPINA1, SERPINH1, SFXN3, SGCB, SGMS2, SGO2,
SH2B3, SH3BGRL3, SHISA3, SHISA5, SLAIN1, SLC12A7, SLC16A3, SLC20A1, SLC22A3, SLC25A30, SLC25A6, SLC26A7, SLC29A1, SLC2A1, SLC2A3, SLC35E2B, SLC35G2, SLC37A3, SLC38A4, SLC39A10, SLCO1B3, SLK, SMAD4, SMARCA1, SMARCD1,
SMC3, SMG8, SMN2, SMPDL3A, SMU1, SMURF2, SMYD3, SNAI2, SNAPC1, SNRNP40, SOST, SP100, SP5, SP8, SPANXB1, SPART, SPATS2L, SPOP, SPRED1, SPRED3, SREK1, ST3GAL2, STAM, STAMBPL1, STARD3NL,
STK33, STK38, STMN3, STN1, STX18, STX1A, STX2, SURF4, SUSD1, SYS1, SZRD1, TAF8, TAF9, TANGO6, TBC1D4, TBCEL, TBL1X, TBL2, TBX1, TCEAL8, TCEAL9, TCF19, TCTN2, TEFM, TGFB1I1,
TGFBR2, TGIF2, THBD, THBS2, THOP1, TIMP1, TMEM200B, TMEM245, TMEM248, TMEM255B, TMEM263, TMEM74, TMEM92, TMF1, TMUB2, TNFAIP1, TNFRSF10B, TNFRSF10D, TNFRSF1A, TNFSF15, TNNC1, TOLLIP, TOMM6, TPH1, TPST1,
TRAK1, TRDMT1, TRERF1, TRIM37, TRIM65, TRIM8, TRIQK, TRMT5, TRPC1, TSC22D1, TSEN2, TSPAN14, TSPAN5, TSPAN8, TTLL11, TUBA1A, TUBA1B, TUBB4B, TXN2, TXNIP, UAP1L1, UBA6, UBALD1, UBE2N, UBE2V1,
UBE2Z, UBN1, UBR7, UGDH, UGT8, UNC13D, UQCC1, USP49, VAMP3, VEZF1, VEZT, VIRMA, VPS35L, WASF3, WDFY1, WDHD1, WDR48, WDR89, WSB1, XAGE1A, XRCC3, YWHAE, ZBTB47, ZC2HC1A, ZDHHC16,
ZFYVE28, ZNF175, ZNF197, ZNF214, ZNF215, ZNF22, ZNF266, ZNF521, ZNF626, ZNF639, ZNF671, ZNF839, ZSCAN30, ZWINT

Set: GSE178532 2 V 3 CISPLATIN HUMAN
Study: GSE178532
